Set: CPC019 A375 6H-BRD-K58479490-10.0
Species: Homo sapiens
Database: Enrichr library LINCS L1000 Chem Pert
Set type: genes differentially expressed after treatment with a drug or compound
Resource: https://clue.io/

Up-regulated or higher (6):
ADH5 ALOX5AP CARMIL1 H2BC8 NOTCH1 TM4SF1

Down-regulated or lower (3):
- ADAMTS7 (ADAM metallopeptidase with thrombospondin type 1 motif 7)
- CCDC92 (coiled-coil domain containing 92)
- TP53BP1 (tumor protein p53 binding protein 1)
